# GSE111247 14 V 6 TEMOZOLOMIDE HUMAN

Organism: Homo sapiens
Source: Enrichr library RummaGEO DrugPerturbations 2025
Set type: genes differentially expressed after treatment with a drug or compound
Resource: https://rummageo.com/

Up-regulated or higher (641):
ACOT11, ACTBL2, ADAMTS17, ADAMTS20, ADAMTS6, ADAP1, ADAR, ADGRF4, ADGRG5, ADPRM, AFG2A, AFG2B, AIM2, AK8, AKAP3, AKAP8L, AKIP1, ALKBH1, ALS2, AMBRA1, AMPH, ANAPC7, ANKRD1, ANKRD28, ANKRD30B,
AP4E1, APOL1, APOL2, APOL3, APOL6, ARHGAP40, ARHGEF16, ARMCX1, ATF3, ATL1, ATP4A, ATXN7L1, AVPI1, AXL, B2M, BATF2, BATF3, BBS12, BCAS2, BCL10, BCL2L13, BEST1, BIRC2, BLZF1, BMAL1,
BMP2K, BRAF, BRF2, BRIP1, BST2, BTG3, BTN3A1, BTN3A3, C1orf52, C1R, C1S, C20orf141, C4BPA, C4orf33, C5orf34, C6orf89, C8orf76, CABP1, CACNB2, CALCB, CALN1, CARD11, CARS1, CASP1, CASP8,
CAV2, CCDC117, CCDC15, CCDC150, CCDC174, CCDC194, CCDC27, CCDC59, CCDC66, CCL26, CCNH, CCRL2, CD200R1, CD274, CD300LB, CD33, CD44, CD68, CDC42EP3, CDK18, CDK5R2, CDK5RAP1, CDK7, CDKAL1, CEBPZ,
CFAP251, CFAP43, CFAP58, CFAP61, CGB5, CHIC2, CHIT1, CHORDC1, CHRNA1, CHRNA6, CIMIP6, CIRSR, CLEC1B, CMPK2, CMTR1, CNOT10, CNTN4, CPA4, CPB2, CPNE4, CPNE7, CRABP2, CSF1, CSRNP1, CTNNAL1,
CTNNBL1, CWC22, CYP27B1, CYP4A11, DACH1, DCAF10, DCP1A, DDIT3, DDX10, DDX52, DDX60, DDX60L, DENND2A, DENND3, DENND5B, DHRS2, DHX58, DIRAS1, DLGAP2, DNAJB4, DNAJC2, DNAJC25, DPF3, DPYD, DTWD2,
DTX3L, DYRK1A, E2F5, EDA, EDRF1, EEA1, EIF2AK2, EIF2B5, EIF2S1, ELP3, EML2, EML6, ENPP6, EPSTI1, ESF1, ESRP1, ETV7, EVI2B, EXOG, EZH2, F5, F7, FAM117A, FAM120C, FAM167A,
FASN, FBXO32, FBXO40, FBXO48, FBXO6, FCRLA, FERRY3, FIGN, FIRRM, FLG2, FNDC3A, FOXC1, FRMD1, FRMD5, FST, FTSJ1, FUT3, GAB3, GADD45A, GARIN5B, GATA6, GBP1, GIMAP2, GJA10, GOPC,
GORAB, GP2, GPATCH1, GPATCH3, GPBP1, GPHRA, GPN1, GPR39, GSDMB, GTF2F2, GULP1, H1-2, H2BC5, H3-7, H4C15, HAUS3, HDX, HERC5, HERC6, HEXB, HFE, HLA-B, HLA-C, HLA-DOB, HLA-G,
HNRNPLL, HOXB9, HRNR, HSD17B2, HSPBAP1, IFI16, IFI30, IFI35, IFI44, IFI44L, IFI6, IFIH1, IFIT1, IFIT2, IFIT3, IFIT5, IFITM1, IFITM3, IFNB1, IFNL1, IFNL2, IFNL3, IGFBP3, IL12RB1, IL1RAPL1,
IL1RN, IL24, ILKAP, INTS12, INTS6, INTS7, IQCB1, IRF9, JAK2, KANSL1, KCNB2, KCNN2, KCTD1, KDM6A, KIAA1217, KIF17, KIN, KLF18, KLHDC7B, KLRC2, KRT16, KRT75, KRT79, KRT80, KRTAP2-3,
KRTAP21-2, L2HGDH, LAMB3, LAMP3, LAP3, LCE5A, LEMD2, LGALS8, LIN54, LIN9, LINS1, LIPH, LMO2, LMOD2, LOXHD1, LOXL4, LRIF1, LRRC1, LRRC39, LRRC3B, LRRC4B, LSG1, LURAP1L, LY6E, LYPD6B,
LYPLAL1, MAP2K3, MAP3K7CL, MAP4K5, MASTL, MCL1, MCOLN1, MED12L, METAP2, METTL1, MICB, MIPOL1, MNAT1, MOK, MPG, MRM2, MRM3, MRPL39, MRPS31, MSANTD2, MUSK, MX1, MX2, MYH16, N4BP1,
N4BP2L2, NAA16, NAT16, NDUFAF7, NECAP1, NEDD1, NEDD4L, NEK10, NELL1, NEMP1, NFE2L3, NFIL3, NFKB2, NLRC5, NMD3, NMI, NOCT, NOL8, NOM1, NOMO3, NOP2, NOP58, NOXO1, NPIPA2, NPIPB6,
NR4A3, NRG1, NT5C3A, NUAK2, NUDT17, NUFIP1, NUP42, NVL, NXPE1, OAS1, OAS2, OAS3, OASL, ODAPH, ODR4, OOSP4B, OR2T6, ORC3, ORM1, OTOF, OTUD1, OTUD7B, OVCH1, PARP12, PARP14,
PARP2, PARP6, PARP9, PATL1, PFDN2, PGBD5, PHF11, PHF24, PIGH, PIK3R3, PINLYP, PINX1, PIWIL2, PKP3, PLAAT4, PLSCR1, PM20D2, PMAIP1, PMP22, PNPT1, POLR2D, POLR3A, POLR3C, POLR3F, POT1,
PPA1, PPM1K, PPP1R15A, PRMT5, PROX1, PRPF18, PRPF3, PRR20G, PRR3, PRTFDC1, PSMA4, PSMA6, PSMB8, PSMB9, PSME2, PTEN, PTGER3, PTPDC1, PTX3, PUS3, QTRT2, RAB11FIP1, RAB3IL1, RAET1L, RALA,
RANBP3L, RASGRF2, RBM22, RBM48, RELB, REPS2, RFPL1, RFPL2, RFX5, RHEBL1, RHOT1, RHOXF2, RIGI, RIMBP2, RINT1, RIPK2, RLIG1, RMC1, RNASE7, RNF114, RNF138, RNF141, RNF8, RPAIN, RPF1,
RRAS2, RRN3, RSAD2, RSL1D1, RTL9, RTP4, RUNX2, RXFP1, S100A14, SACK1G, SAMD9, SAMD9L, SAMHD1, SAMSN1, SAP130, SASS6, SCN4A, SCYL3, SDSL, SEC14L2, SEC14L3, SEMA3A, SEMA3D, SH2D5, SHFL,
SHLD3, SIGLEC9, SIRT4, SKAP1, SLC13A1, SLC14A1, SLC15A3, SLC16A6, SLC16A9, SLC1A3, SLC22A15, SLC22A9, SLC25A28, SLC25A38, SLC38A5, SLC43A3, SMCHD1, SNW1, SNX11, SNX2, SP100, SP140L, SPAG17, SPATA17, SPATS2L,
SPOCK2, SPOP, SPTA1, SSUH2, ST7L, STAT1, STAT2, STEAP1, STRIP2, STX3, SUPT3H, SUPT7L, SUPV3L1, SYT4, SYTL3, TAC3, TAF1A, TAF1D, TAF1L, TANK, TAPBPL, TATDN1, TBC1D15, TBC1D3, TENT5A,
TFAP2C, TFPI2, THAP10, THEMIS2, THSD1, TIFA, TIMM23B, TJP2, TLK2, TLR3, TMEM116, TMEM156, TMEM229B, TMEM244, TMEM62, TMEM74B, TMIGD3, TNF, TNFAIP8L2-SCNM1, TNFRSF14, TNFRSF9, TNFSF10, TOE1, TOMM34, TOP3A,
TOX3, TRANK1, TRIM14, TRIM21, TRIM22, TRIM25, TRIM26, TRIM38, TRIM5, TRIM69, TRIP11, TRMT44, TSLIG1, TSLP, TSR1, TTC21A, TTC27, TTC9C, TXNL1, TXNL4B, TXNRD2, UBA7, UBE2D3, UBE2L6, UHRF2,
UPF2, UPF3B, UPK1A, USHBP1, USP18, USP36, UTP14A, UTP6, VCAM1, VEGFA, VEPH1, VPS54, VWA8, VWC2, VXN, WAC, WASHC4, WBP4, WDR3, WDR53, WDR75, WFDC13, WHAMM, XAF1, XPO5,
YARS1, YOD1, ZBP1, ZBTB10, ZBTB11, ZBTB48, ZC3H15, ZC3HAV1, ZCCHC2, ZCCHC7, ZCCHC8, ZFAND1, ZGRF1, ZKSCAN5, ZMYND8, ZNF140, ZNF212, ZNF222, ZNF26, ZNF274, ZNF280A, ZNF283, ZNF285, ZNF300, ZNF311,
ZNF398, ZNF410, ZNF451, ZNF490, ZNF510, ZNF550, ZNF583, ZNF610, ZNF638, ZNF7, ZNF75A, ZNF79, ZNF790, ZNF804A, ZNFX1, ZRANB1

Down-regulated or lower (737):
A4GALT, ACKR3, ACLY, ACO1, ACSS2, ACTR1A, ADAMTS5, ADD1, ADGRA3, ADGRL2, AFDN, AGAP1, AGBL5, AGPAT1, AHCY, AHNAK, AKAP11, AKT1, ALAS1, ALDH18A1, ALDH1B1, ALPL, AMFR, ANG, ANKH,
ANKRD50, ANKRD52, ANKRD9, ANTXR1, ANXA9, AP1M1, AP5S1, APAF1, APEX1, APH1B, APLP2, APPL2, ARB2A, ARF3, ARF5, ARHGAP1, ARHGAP31, ARHGAP33, ARHGEF12, ARHGEF17, ARHGEF19, ARID1B, ARLN, ARPC1A, ARPC5,
ARPP19, ASAH1, ASB13, ATF4, ATL3, ATP2B4, ATP5F1B, ATP5F1E, ATP6AP2, ATP6V0E1, ATPSCKMT, ATRN, B3GALT4, B4GALNT4, B4GAT1, BAX, BCAP31, BCAT2, BICD2, BLOC1S1, BLTP2, BMPR2, BNIP3L, BORCS5, BPNT2,
BRD3, BRD3OS, BRI3BP, BTBD7, C16orf89, C1D, C8orf58, CALM3, CAND2, CAP1, CAPN1, CAPNS1, CARHSP1, CARM1, CASK, CASP6, CASTOR1, CASTOR2, CBX5, CCNDBP1, CCNG1, CCNQ, CD24, CD46, CD63,
CD9, CDC42BPB, CDC50A, CDCP2, CDH11, CDH5, CDK16, CDK19, CDK5, CERK, CERS6, CETN2, CFH, CHD4, CHORDC1, CHST12, CHST3, CISD3, CKAP5, CLDN5, CLN8, CMIP, CMTM4, CMTM6, CNNM2,
CNRIP1, COG6, COL11A1, COL21A1, COL23A1, COLEC12, COPZ1, COQ7, COX4I1, COX6B1, COXFA4, CPNE2, CPQ, CRTC1, CRYZ, CSDE1, CSTB, CTDSPL, CTNNB1, CTNND1, CTSK, CTTN, CUEDC2, CUL7, CYB561A3,
CYBA, CYBRD1, CYFIP1, DAB2IP, DAZAP2, DBNDD1, DCAF7, DCHS1, DCTN1, DCTN2, DDAH2, DDB1, DDR1, DDR2, DDX5, DDX6, DEPTOR, DEXI, DFFA, DGCR8, DHCR24, DHRS4, DIAPH1, DIP2A, DLG1,
DMAC1, DNAJC18, DNAJC22, DNASE1L1, DNMT3A, DOCK1, DOK1, DPP3, DPY19L4, DPYSL2, DRC12, DST, DVL3, DYNC1H1, DYNLRB1, ECE1, ECH1, ECI2, EDIL3, EEF1A1, EEF1G, EFCAB14, EFEMP2, EFHD1, EHBP1L1,
EHMT1, EI24, EIF2D, EIF4E2, EIF4EBP2, EIF4G2, ELOVL1, EML4, ENO1, ENPP1, ENTPD4, ENTREP3, EOGT, EPB41L1, EPHX1, EPS8L1, ERG28, ETNK2, EVI5, EXOC7, EYA1, FAABTP, FABP3, FADS2, FAM114A1,
FAM120A, FAM168B, FAM219B, FARP1, FAT4, FBXO33, FDFT1, FDPS, FECH, FGF13, FGFR1, FIBCD1, FIS1, FITM2, FMNL3, FMO3, FNBP1, FNDC11, FOXK1, FOXO3, FRY, FTH1, FUOM, FURIN, G6PC3,
GALK1, GALNT11, GATD1, GDF11, GDI1, GFRA1, GLTP, GM2A, GMDS, GMEB1, GNA12, GNAI2, GNAS, GNB1, GNL3L, GNPDA1, GNPTAB, GPR107, GRAMD2B, GRAMD4, GRHPR, GRID1, GRK3, GSDME, GSK3B,
GSN, GTF3C1, GUCD1, H2AZ2, H3-3B, HACD2, HADHA, HAS2, HCN3, HDAC4, HEATR5A, HEG1, HGSNAT, HIC2, HIF1AN, HMGCS1, HNRNPA0, HOMER3, HOOK3, HP1BP3, HS6ST1, HSD17B10, HUNK, HYAL2, ID3,
IDH3B, IDI1, IDUA, IGBP1, IGFBP5, IGSF3, IKZF4, ILK, IMPA2, INSIG1, IQCE, IQSEC2, ITGAV, ITSN1, JARID2, KANK4, KAT8, KCTD10, KIAA0513, KIAA1191, KIAA1549, KIF1C, KIF3B, KIF3C, KLF12,
KLF13, KLHDC7A, KLHL36, KLHL7, LAGE3, LAMA2, LAMC1, LAMTOR4, LARP1, LASP1, LDHD, LEPROT, LGR4, LHPP, LITAF, LIX1L, LMBR1, LMTK1, LONRF1, LPCAT3, LPP, LRP12, LRRC51, LSR, LYN,
MAGED1, MAGED2, MAP3K20, MAP3K9, MAPK1, MAPK3, MAPKAP1, MAPKBP1, MARVELD1, MAVS, MBTPS1, MCRIP2, MEA1, MECP2, MED9, MEGF9, METAP1, MEX3B, MFAP2, MGAT4B, MGST3, MICAL1, MICOS13, MINDY1, MINK1,
MLC1, MMAB, MMP11, MMP12, MMP24OS, MNT, MPRIP, MPZL1, MRAS, MRPL16, MSI2, MSMO1, MSN, MSRB3, MTCH1, MTCL2, MTMR12, MTPN, MVB12B, MXD3, MXRA7, MYO1E, MYO5A, NAA80, NAB1,
NACAD, NAGA, NBPF1, NCKAP1, NDUFB2, NENF, NEO1, NEURL1B, NFIX, NFS1, NFYA, NID2, NIN, NONO, NOTCH2, NPRL2, NRSN2, NSD1, NSDHL, NT5C, NT5C3B, NUDT14, NUDT3, NUMA1, NUMBL,
OAZ2, OBSCN, OCEL1, OGDH, OGG1, OLFML1, OLFML2B, OPLAH, OPN1SW, OR51E2, ORAI3, OSBPL8, PACS1, PACSIN2, PAFAH1B3, PANK3, PAPSS2, PAQR4, PARVA, PCCB, PCDHA10, PCDHB13, PCDHB16, PCDHGA10, PCDHGB7,
PCGF3, PCSK9, PCYOX1, PDHB, PDIA5, PDK2, PDK3, PDLIM2, PDXK, PDZD11, PDZD8, PEBP1, PELI3, PEX2, PEX26, PFDN5, PGAM5, PGAP1, PGAP3, PGBDF, PGK1, PGM1, PHOSPHO1, PHTF1, PIK3R2,
PIP4K2B, PITPNA, PITPNC1, PJA1, PKN2, PKNOX1, PLEKHB1, PLSCR3, PLXNB1, PLXNC1, PMEPA1, PNKD, POLD4, POLR2B, POLR2G, PPARA, PPIA, PPP1CA, PRAF2, PRDX2, PRKAR2A, PRKCA, PRKDC, PRMT2, PRNP,
PROS1, PRRC2B, PRXL2A, PSD3, PTK7, PTPN14, PTPN18, PTPN9, PXMP2, QARS1, QPRT, RAB15, RAB22A, RAB31, RAB5B, RAB7A, RAI14, RALGDS, RASD1, RASSF10, RBMX, RBPMS2, REEP6, REPS1, RETREG2,
RFTN1, RHOA, RHOBTB1, RNASE1, RNASE4, RNF103-CHMP3, RNF187, RNF216, RNPEP, RPP25, RPS3A, RPS4X, RRP1B, RSU1, RTF1, RTL8B, RTL8C, RXRA, S100A6, SAMD1, SAPCD2, SCAMP3, SCD, SDHA, SDHC,
SEC14L1, SEL1L3, SELENON, SEPTIN11, SEPTIN2, SEPTIN6, SEPTIN9, SERINC3, SERTAD4, SFT2D2, SFXN3, SGPL1, SH3BGRL, SH3PXD2B, SHISA4, SIDT2, SLC12A2, SLC16A13, SLC17A5, SLC1A1, SLC22A23, SLC23A1, SLC25A1, SLC25A23, SLC25A3,
SLC25A45, SLC29A4, SLC2A4RG, SLC34A3, SLC35E2B, SLC39A10, SLC39A4, SLC71A2, SLC9A7, SLIT3, SMARCA2, SMARCA4, SMARCC1, SMIM10L2B, SMPD2, SNN, SNRNP200, SNRPD3, SNTA1, SNTB2, SNX12, SNX17, SNX33, SNX9, SOAT2,
SORBS3, SORT1, SOS2, SP7, SPATA20, SPATC1L, SPRING1, SPTAN1, SPTB, SPTBN1, SPTLC2, SREBF2, SRRM3, ST6GALNAC6, STAU1, STK25, STON1, STRN, STX10, STX2, SUDS3, SUMF1, SUMF2, SUSD6, SV2A,
SVBP, SYNGR1, TANC1, TANGO2, TAOK1, TAX1BP3, TBC1D10A, TBC1D14, TBC1D4, TBC1D5, TCAF1, TCF7L1, TCP11L1, TCTN3, TESK2, TEX261, TGOLN2, TIMM10B, TIPE1, TLCD2, TLE5, TMEM134, TMEM150A, TMEM168, TMEM191C,
TMEM230, TMEM233, TMEM248, TMEM256, TMEM37, TMEM63A, TMEM86B, TMEM8B, TNFRSF21, TNFSF11, TNS3, TOP1MT, TOX2, TP53INP2, TPGS2, TPI1, TPRG1L, TRAK2, TRAPPC1, TRAPPC4, TRIB2, TRIM41, TRPT1, TSC22D3, TSEN34,
TSHZ3, TSPAN14, TSPAN17, TSPAN7, TSPYL1, TTC3, TTLL1, TUFM, TXLNA, UBA1, UBE2H, UBE2Q2, UBL4A, UBQLN4, UBTF, UFC1, UNC119, UQCRC1, URI1, UROS, USF2, USF3, USP22, VAMP3, VAT1,
VCAN, VEGFB, VGLL4, VIM, VOPP1, VPS36, VSTM2L, VTI1B, WASF2, WBP1, WDR37, WDR6, WDR83OS, WDTC1, WNK1, WNT5A, YPEL2, YPEL3, YWHAB, YWHAG, ZBED1, ZBED4, ZBTB22, ZC3HAV1L, ZCCHC24,
ZDHHC18, ZDHHC24, ZDHHC5, ZDHHC9, ZFP28, ZNF229, ZNF236, ZNF428, ZNF487, ZNF629, ZNF652, ZNF880

Study: GSE111247
